Silenced gene: HNRNPCL2
Species: Homo sapiens
Database: CM4AI KOLF21J CRISPRi Gene Perturbation Atlas, Harmonizome

Up-regulated genes (210):
ACKR1, ACTL10, AGR2, AGR3, AICDA, ALG10B, ALPG, ANXA13, AQP3, ARSH, ASCL2, ATOH8, B4GALNT1, BATF2, BCAT1, BCL2L15, BTBD3, C1orf162, C1orf53, C20orf144, C2CD4B, C2CD4D, C2orf66, C9orf152, CACNG2,
CAMK2N1, CAPSL, CCR6, CD34, CDH3, CEP295NL, CFAP99, CLDN5, CLEC18B, CNR1, CTU1, CXCL13, CYP2A6, CYP2C19, DBP, DHRS4, DMBX1, DNAAF1, DQX1, DYNLRB2, EEF1AKMT2, ELAVL4, EMX2, ETV2, EXOC3L4,
FABP4, FAM111A, FAM153A, FAM209A, FAT1, FBXL8, FGF21, FKBP1C, FMO2, FOS, FOXR1, FZD1, GALR2, GAS2L2, GC, GNA15, GP5, GPR4, GPR75, GPT, H4C14, HBA2, HCLS1, HEMK2, HMX3,
HOMEZ, HOXB3, HSD17B2, HSDL1, HYAL4, IBSP, IL1R1, IL25, IL26, IL5RA, INTU, IRX5, ITGB2, KCNE1, KCNJ5, KCNQ2, KLHL32, KLHL41, KLK11, KRT20, LAMTOR5, LBX2, LCN10, LCP2, LEP,
LILRB1, LOC122319696, LOC124906892, LRRC32, LRRC72, LRRD1, MAGEA12, MAOB, MAP1S, MEIKIN, MEIS2, MIA2, MLLT10, MOGAT1, MORN4, MPIG6B, MRC1, MS4A3, MUC13, MYH13, MYO16, MYOM3, NAA11, NACA2, NATD1,
NGEF, NIPAL4, NOG, NOTCH2NLB, NPAS3, NT5C1B, OR52N2, OSBPL10, OSCAR, OSTN, PALMD, PCDHA11, PCDHB4, PCDHB8, PCDHGB4, PDZD2, PEAK1, PGC, PIGH, PIK3CG, PIK3R6, PLXDC2, PMP2, PNMA6F, PPP1R14A,
PPP1R1B, PRPH2, PRSS41, PXT1, RAB44, RALYL, RASA4, RBP4, RSPH10B2, RTN4RL1, RXRG, SAXO5, SCPPPQ1, SCTR, SHCBP1L, SHISA8, SLC17A6, SLC22A16, SLC9A3, SMIM17, SPRR2A, STRC, TAS2R5, TAS2R50, TBC1D10C,
TBC1D3I, TG, TGM6, THPO, TIMM23, TM4SF20, TMEM184A, TMEM191B, TMEM255B, TMEM52B, TMEM71, TMEM86A, TMEM88, TMPRSS6, TNFRSF19, TPBGL, TPTE, TRIM31, TRIM7, TXN, UBE2D3, UBE2L5, UNC45B, USP16, WDR86,
WNT8B, ZCCHC12, ZNF134, ZNF304, ZNF329, ZNF337, ZNF629, ZNF718, ZPLD1, ZSCAN10
